# FBN1

Organism: Homo sapiens
Source: Harmonizome dataset LINCS L1000 CMAP CRISPR Knockout Consensus Signatures
Set type: gene perturbation
Association: gene-gene associations by differential expression of gene A following perturbation of gene B
Measurement: gene expression by L1000 assay

fibrillin 1. This gene encodes a member of the fibrillin family. The encoded protein is a large, extracellular matrix glycoprotein that serve as a structural component of 10-12 nm calcium-binding microfibrils. These microfibrils provide force bearing structural support in elastic and nonelastic connective tissue throughout the body. Mutations in this gene are associated with Marfan syndrome, isolated ectopia lentis, autosomal dominant Weill-Marchesani syndrome, MASS syndrome, and Shprintzen-Goldberg craniosynostosis syndrome. [provided by RefSeq, Jul 2008] (NCBI Entrez Gene Database, 2200)

Increased expression (250):
PCNA, S100P, DHDDS, CHI3L1, NRN1, TXNDC9, TCTA, CD93, FHL1, FCGBP, ZIC1, PLA2G2A, AKAP12, SLC26A2, G0S2, RELN, FAM107A, RPS4Y1, CXCL14, SCD5, GNAS, CLEC11A, SERPINA1, NNMT, LAMC1,
PADI2, TBC1D16, HEBP2, TMX4, OLFM4, DKK1, NFIB, PRPF4, KCNJ16, ADGRG2, KRT20, TIMM8B, PLCB1, FABP1, FPR1, MT1H, COX7B, SCAND1, ASS1, ZBTB16, HMGB3, S100A8, EPRS1, POLR2D, DEFB1,
CLDN10, DMD, TSEN2, IDH2, LPAR1, MAP4K4, STEAP1, ARID4A, SCNN1A, GSTT1, DACH1, SRGN, PCK1, ATP5MG, MXRA5, BARD1, GLDC, PBX1, RUFY2, SORBS1, PLTP, GINS1, ADIRF, PCP4, SEMA5A,
SYBU, ZBTB20, COL6A3, RARRES1, C11orf71, PUDP, ATP1A2, LAMP5, TIMP4, F3, COL1A2, LYPD1, HOPX, TYRP1, RPIA, LMO2, CLU, LONP2, MEIS1, NEBL, BGN, APMAP, SORL1, DDHD2, CCNF,
DDX11, THYN1, TYROBP, CYP26B1, COL6A1, IGFBP4, HP, ANPEP, TBC1D1, GMDS, GBE1, FGL1, MEF2C, TACC2, CD163, GTF3A, LYZ, FIS1, UBR7, GYG1, RGS2, AMPH, CLC, TMT1A, EMX2,
DOK5, TLE2, CDH6, ORM1, MT1X, GGH, FZD4, UTP14A, CDS2, ZHX3, MT1F, GINS2, MID1, FMO2, SLC20A1, UGT2B28, SNX7, MFAP3L, ACSL1, NXT1, PPP2R1B, AKR1C3, CD9, ARHGDIB, MB,
CA4, DDRGK1, HAL, HIGD1A, PLCB4, PTGS2, KRT19, ANO10, UQCRC1, KRT23, FEZ2, SETD3, ADIPOQ, LTF, KCNE4, SMARCD2, GRIA2, NOL4, AGT, MT1HL1, MGAM, MAOA, TUBB4B, PCOLCE2, SLC25A13,
MAGEA3, PKIG, PPARGC1A, CHEK1, MCF2L, PWP1, HAMP, TASP1, IDH3B, MCAM, AHCY, MTCL2, TMEM47, HOMER1, ATP9A, DSTN, PDE1A, DUSP3, SRPX2, FGFR1, RUFY3, LRRC17, HCLS1, POLR2L, CLIC5,
SAMM50, SELENOP, LAPTM5, FAR2, TRIM8, SLC26A3, INSR, MYO5C, KAZN, ATP5ME, MMD, TCF4, ASRGL1, AREG, IMPDH2, RHOB, PLIN1, IL1R1, PDLIM5, PRKAR2A, RAB20, MUC2, TBC1D8, VAMP8, CAMK2N1,
EHHADH, PCCA, UQCRQ, TENT5A, THBS4, RPL36, SLA, NDUFB1, SLC23A2, AKR1C2, SOBP, GPX3, NCAM1, MLH1, DCUN1D4, COX7A1, EVA1B, NXT2, A2M, SLC75A1, CD36, UXT, NEK4, COPS7A, COX5A

Decreased expression (249):
AMIGO2, RAI14, CXCL13, STAT1, CXCL10, LGALS3BP, BTG1, GZMA, SLC16A1, CA2, GBP1, SFRP4, PENK, MARCKS, H2BC5, IFI44L, TRIB3, LTB, PSAP, LPAR6, HACD3, CXCL11, KRT14, RASGRP1, NUPR1,
RNF167, GSAP, TXNIP, ITGA6, BSG, IFI44, CCL5, HNMT, RGCC, IFIT1, EIF5, AIM2, ITPR3, CLCA2, CXCL9, NVL, PLD3, DDX60, GZMK, IFIH1, OPN3, DIPK1A, E2F2, SHC1, P3H2,
JCHAIN, CNN3, GATA6, POU2AF1, GABRP, GLS, HLA-DQA1, IGFBP2, FGL2, SARAF, EGR1, TOX3, SGMS1, MMP11, HLA-DPA1, LRRC8D, MX1, ACP5, SFRP1, CASP10, HCP5, SRC, ORC1, SLC3A2, CD27,
IL32, KYNU, ZNF395, IFI6, ELP1, RAB5C, CDC50A, COG7, GNAO1, RFX5, PLAU, CYTIP, CAPN2, COCH, KRT16, FSCN1, BTN3A1, DSC2, ALOX15B, KRT81, IDO1, KRT15, DSG2, CD58, FZD2,
TPD52, MDFIC, GPR88, BTN3A3, BTN3A2, LAMP3, DPP4, CD2, DPYD, CD8A, SLAMF7, BTG2, RIGI, AZGP1, DSG3, IL7R, NIBAN1, WBP11, EIF5A, GSTA1, MCL1, CD40, IFI27, UBE2H, USP3,
P2RX5, PNRC1, IKBKE, HSD17B6, CLASRP, PARP8, CLDND1, RSAD2, TAP1, IRF9, LGALS2, NKX3-1, PIK3IP1, TNFAIP8, RAB38, HEATR1, LAMB3, UPP1, XCL1, WARS1, JUNB, MFHAS1, UBB, TAP2, LYPD3,
CMAHP, NEU1, TMPRSS2, PMEPA1, YME1L1, HSPA5, IVNS1ABP, C1orf116, B4GALT3, TNFSF10, PTHLH, OAZ1, KLF5, STIP1, ITM2B, NBPF10, LTBP2, CD38, SERINC1, POU4F1, NCSTN, MACF1, HLA-E, GALC, IFT57,
IL27RA, SERPINB2, DNAJB6, OASL, DAPK1, CYP1B1, SH3BGRL, GRN, MYO1B, CAV2, ENC1, BTN2A2, SERPINB3, CXCL1, PBXIP1, RCBTB2, ELOVL5, RAD23B, TARP, CEACAM6, FOXF2, PTK7, SCUBE2, CTSS, HDGFL3,
HLA-F, NEFH, PPP2CB, IL15RA, WIPF1, COPB2, RNH1, PLEK2, RABGGTB, AKR1B1, TGFBI, UBE2L6, CLEC2B, GNLY, TNFRSF17, STC2, NNT, GPRC5A, ABCF1, ISL1, DAZAP2, WLS, PLPP3, EVI2A, AP2B1,
CAV1, SPRR1A, HOXB6, SLC4A2, ANTXR1, TARS1, ACP3, PDZK1IP1, RTN2, HEXA, H2BC12, STK26, SLC38A1, SLC7A7, SPART, SDC1, IFIT3, CD52, NPC1, SMPDL3A, BCL11B, KTN1, SULT1C2, DUSP1

Link: https://ncbi.nlm.nih.gov/gene/2200
